Gene list: Sildenafil_HS-578T
Species: Homo sapiens
Database: Harmonizome dataset Tahoe Therapeutics Tahoe 100M Perturbation Atlas
Description: Sildenafil perturbation in HS-578T cell line (Tahoe Therapeutics)
Set type: drug perturbation
Association: gene-drug perturbation associations by differential expression of gene following drug perturbation
Measurement: gene expression by RNA-seq

Increased expression (100):
TRIO, HSPA5, COL6A3, CADM1, FNDC3B, CDH13, SPOCK1, FN1, KCNMA1, ATP13A3, ZFAND3, ANKRD11, NALF1, PTK2, SOD2, MYH9, FMNL2, TSC22D2, PLEC, NAV2, TFG, HIVEP2, CAMTA1, USP3, GSK3B,
LPP, EXT1, MACF1, QKI, RASA2, UBR5, ADAM17, RERE, NAMPT, EEF2, MED13L, CTNNA1, ERO1A, RICTOR, PDE10A, PRELID2, APP, DYRK1A, SMYD3, GNAI3, MARCHF6, RBMS3, ANKRD10, JARID2, NEDD4L,
UBE2E2, ASAP1, CCNY, AKT3, FXR1, PARD3, PPP2R2A, EPS8, ACTR3, SPAG9, NKAIN3, GLS2, ROBO1, GRB10, ADAM9, BBX, MRTFA, AHNAK, RAB7A, RHEB, SNX9, AGAP1, MKLN1, PPP1R15A, PTBP2,
MGAT5, NBAS, OGA, PACSIN2, PICALM, RAB1A, HNRNPA2B1, TENT4A, COG5, RYK, SLC20A1, TBL1XR1, PTPRJ, DENND5A, TMEM39A, ZEB1, GNB1, UBR4, DCBLD2, PDLIM5, ZNF292, VCL, MBNL1, MTMR3, KLF7

Decreased expression (100):
- GAPDH (glyceraldehyde-3-phosphate dehydrogenase)
- MT2A (metallothionein 2A)
- VIM (vimentin)
- SERPINE1 (serpin family E member 1)
- STC1 (stanniocalcin 1)
- PLOD2 (procollagen-lysine,2-oxoglutarate 5-dioxygenase 2)
- IGFBP3 (insulin like growth factor binding protein 3)
- SPARC (secreted protein acidic and cysteine rich)
- TGFBI (transforming growth factor beta induced)
- ITGA2 (integrin subunit alpha 2)
- VEGFA (vascular endothelial growth factor A)
- TMSB10 (thymosin beta 10)
- COL1A1 (collagen type I alpha 1 chain)
- NDRG1 (N-myc downstream regulated 1)
- HSP90B1 (heat shock protein 90 beta family member 1)
- CD44 (CD44 molecule (IN blood group))
- LOX (lysyl oxidase)
- TFPI (tissue factor pathway inhibitor)
- LOXL2 (lysyl oxidase like 2)
- RPS6 (ribosomal protein S6)
- RPS2 (ribosomal protein S2)
- S100A9 (S100 calcium binding protein A9)
- FTL (ferritin light chain)
- PTMA (prothymosin alpha)
- EIF1 (eukaryotic translation initiation factor 1)
- B2M (beta-2-microglobulin)
- RPS8 (ribosomal protein S8)
- IGFBP7 (insulin like growth factor binding protein 7)
- MARCKS (myristoylated alanine rich protein kinase C substrate)
- COL1A2 (collagen type I alpha 2 chain)
- LGALS1 (galectin 1)
- INHBA (inhibin subunit beta A)
- IFI6 (interferon alpha inducible protein 6)
- IER3 (immediate early response 3)
- TIMP3 (TIMP metallopeptidase inhibitor 3)
- TM4SF1 (transmembrane 4 L six family member 1)
- PSD3 (pleckstrin and Sec7 domain containing 3)
- HLA-B (major histocompatibility complex, class I, B)
- RPL37A (ribosomal protein L37a)
- RPS3 (ribosomal protein S3)
- RPS19 (ribosomal protein S19)
- MT1X (metallothionein 1X)
- RPS13 (ribosomal protein S13)
- RPL26 (ribosomal protein L26)
- S100A6 (S100 calcium binding protein A6)
- TMEM158 (transmembrane protein 158)
- UBC (ubiquitin C)
- RPLP2 (ribosomal protein lateral stalk subunit P2)
- RPL28 (ribosomal protein L28)
- RPL8 (ribosomal protein L8)
- VCAN (versican)
- ECE1 (endothelin converting enzyme 1)
- LIMS1 (LIM zinc finger domain containing 1)
- RPL32 (ribosomal protein L32)
- WWTR1 (WW domain containing transcription regulator 1)
- IL6 (interleukin 6)
- RPL36 (ribosomal protein L36)
- TPT1 (tumor protein, translationally-controlled 1)
- LDHA (lactate dehydrogenase A)
- RPS12 (ribosomal protein S12)
- TMSB4X (thymosin beta 4 X-linked)
- RPS27A (ribosomal protein S27a)
- TIMP1 (TIMP metallopeptidase inhibitor 1)
- UQCRB (ubiquinol-cytochrome c reductase binding protein)
- RPL18 (ribosomal protein L18)
- SERPINE2 (serpin family E member 2)
- RPL12 (ribosomal protein L12)
- ENO1 (enolase 1)
- RPLP1 (ribosomal protein lateral stalk subunit P1)
- ACTG1 (actin gamma 1)
- LMAN1 (lectin, mannose binding 1)
- PABPC1 (poly(A) binding protein cytoplasmic 1)
- S100A10 (S100 calcium binding protein A10)
- CALM1 (calmodulin 1)
- IFITM3 (interferon induced transmembrane protein 3)
- RPL9 (ribosomal protein L9)
- RPS11 (ribosomal protein S11)
- RPL7 (ribosomal protein L7)
- PFN1 (profilin 1)
- RRBP1 (ribosome binding protein 1)
- RPL19 (ribosomal protein L19)
- RACK1 (receptor for activated C kinase 1)
- RPL35A (ribosomal protein L35a)
- RPL30 (ribosomal protein L30)
- TOP2A (DNA topoisomerase II alpha)
- CALR (calreticulin)
- RPL37 (ribosomal protein L37)
- HAS2 (hyaluronan synthase 2)
- CAVIN1 (caveolae associated protein 1)
- RPL38 (ribosomal protein L38)
- ZBTB38 (zinc finger and BTB domain containing 38)
- ERRFI1 (ERBB receptor feedback inhibitor 1)
- MAP1B (microtubule associated protein 1B)
- SRGN (serglycin)
- SAMD9 (sterile alpha motif domain containing 9)
- RPL23 (ribosomal protein L23)
- PSMA7 (proteasome 20S subunit alpha 7)
- SH3BGRL3 (SH3 domain binding glutamate rich protein like 3)
- RPL15 (ribosomal protein L15)
- DUSP6 (dual specificity phosphatase 6)
